Set: CPC020 HT29 6H-BRD-K88868628-10.0
Species: Homo sapiens
Database: Enrichr library LINCS L1000 Chem Pert
Set type: genes differentially expressed after treatment with a drug or compound
Resource: https://clue.io/

Up-regulated or higher (34):
NR0B1, ENSA, COPS8, AHCYL2, DECR2, NRG1, SNHG20, IDH3A, JPT2, RPA2, RELB, COLGALT2, MIA2, BMP3, ITSN2, ITGA10, CEP68, DTNB, PTMA, COCH, FAM182B, IL16, P2RY14, DCAF11, RBCK1,
AKAP13, ATP6V0E1, P2RY2, BAIAP2L2, PATJ, HTR5A, CD40, CGGBP1, IGFALS

Down-regulated or lower (25):
ZZEF1, COMT, HNF4A, YKT6, CLEC16A, GOLGB1, CHKA, CCDC40, ZSCAN16, MFNG, IGF2BP2, ZSCAN12, CCL5, ZNHIT2, ZYX, ATP6V0A2, ZNHIT6, CCDC33, ZNF79, ERBB3, SOX11, AURKA, PRKACA, CNTNAP1, ZNF783
